Organism: Homo sapiens
Source: Harmonizome dataset LINCS L1000 CMAP Signatures of Differentially Expressed Genes for Small Molecules
Set type: small molecule perturbation
Association: gene-small molecule associations by differential expression of gene following small molecule perturbation
Measurement: gene expression by L1000 assay

Increased expression (40):
- SDC4 (syndecan 4)
- 1060P11.3
- ZC2HC1A (zinc finger C2HC-type containing 1A)
- AKR1B10 (aldo-keto reductase family 1 member B10)
- CLGN (calmegin)
- RPS6KA1 (ribosomal protein S6 kinase A1)
- SAT1 (spermidine/spermine N1-acetyltransferase 1)
- PODXL (podocalyxin like)
- H1-2 (H1.2 linker histone, cluster member)
- U2AF1 (U2 small nuclear RNA auxiliary factor 1)
- MYO6 (myosin VI)
- CYP4B1 (cytochrome P450 family 4 subfamily B member 1)
- CIRBP (cold inducible RNA binding protein)
- CXADR (CXADR cell adhesion molecule)
- PRKCQ (protein kinase C theta)
- H2BC12 (H2B clustered histone 12)
- AKR7A2 (aldo-keto reductase family 7 member A2)
- NQO1 (NAD(P)H quinone dehydrogenase 1)
- HLA-DPA1 (major histocompatibility complex, class II, DP alpha 1)
- H2BC6 (H2B clustered histone 6)
- BPHL (biphenyl hydrolase like)
- H2BC12L (H2B clustered histone 12 like)
- CDKN1B (cyclin dependent kinase inhibitor 1B)
- PRAF2 (PRA1 domain family member 2)
- PDZD2 (PDZ domain containing 2)
- H2AC6 (H2A clustered histone 6)
- CDC42 (cell division cycle 42)
- CTSD (cathepsin D)
- IFI27 (interferon alpha inducible protein 27)
- PNMA1 (PNMA family member 1)
- H2BC5 (H2B clustered histone 5)
- RPS4Y1 (ribosomal protein S4 Y-linked 1)
- PCSK1N (proprotein convertase subtilisin/kexin type 1 inhibitor)
- ADI1 (acireductone dioxygenase 1)
- GPX1 (glutathione peroxidase 1)
- EFNA1 (ephrin A1)
- MBNL2 (muscleblind like splicing regulator 2)
- TUBB2A (tubulin beta 2A class IIa)
- DSP (desmoplakin)
- RGS4 (regulator of G protein signaling 4)

Decreased expression (83):
- CFD (complement factor D)
- POLE2 (DNA polymerase epsilon 2, accessory subunit)
- IGFBP3 (insulin like growth factor binding protein 3)
- MTA1 (metastasis associated 1)
- RGS2 (regulator of G protein signaling 2)
- ME2 (malic enzyme 2)
- LMNB1 (lamin B1)
- SAP30 (Sin3A associated protein 30)
- COL4A2 (collagen type IV alpha 2 chain)
- YWHAE (tyrosine 3-monooxygenase/tryptophan 5-monooxygenase activation protein epsilon)
- TNC (tenascin C)
- HCAR3 (hydroxycarboxylic acid receptor 3)
- PTK2 (protein tyrosine kinase 2)
- AQP3 (aquaporin 3 (Gill blood group))
- TCF3 (transcription factor 3)
- TGFB1I1 (transforming growth factor beta 1 induced transcript 1)
- DIXDC1 (DIX domain containing 1)
- MGP (matrix Gla protein)
- IRS2 (insulin receptor substrate 2)
- VCAN (versican)
- TPM2 (tropomyosin 2)
- TPSB2 (tryptase beta 2)
- S100A12 (S100 calcium binding protein A12)
- JCHAIN (joining chain of multimeric IgA and IgM)
- IGHD (immunoglobulin heavy constant delta)
- SERPINF1 (serpin family F member 1)
- IGHM (immunoglobulin heavy constant mu)
- S100P (S100 calcium binding protein P)
- TSPAN8 (tetraspanin 8)
- AQP1 (aquaporin 1 (Colton blood group))
- STK26 (serine/threonine kinase 26)
- G0S2 (G0/G1 switch 2)
- AGR2 (anterior gradient 2, protein disulphide isomerase family member)
- MMP7 (matrix metallopeptidase 7)
- IGF1 (insulin like growth factor 1)
- CXCL1 (C-X-C motif chemokine ligand 1)
- CEACAM6 (CEA cell adhesion molecule 6)
- MYH11 (myosin heavy chain 11)
- TMEM47 (transmembrane protein 47)
- CYP27B1 (cytochrome P450 family 27 subfamily B member 1)
- PLN (phospholamban)
- TMEM158 (transmembrane protein 158)
- HK2 (hexokinase 2)
- PDE4B (phosphodiesterase 4B)
- TYMS (thymidylate synthetase)
- PYCR1 (pyrroline-5-carboxylate reductase 1)
- GALNT6 (polypeptide N-acetylgalactosaminyltransferase 6)
- TPSAB1 (tryptase alpha/beta 1)
- IGLJ3 (immunoglobulin lambda joining 3)
- KDSR (3-ketodihydrosphingosine reductase)
- F3 (coagulation factor III, tissue factor)
- KLK11 (kallikrein related peptidase 11)
- TGIF1 (TGFB induced factor homeobox 1)
- PLK1 (polo like kinase 1)
- USP1 (ubiquitin specific peptidase 1)
- WNT5A (Wnt family member 5A)
- MMP9 (matrix metallopeptidase 9)
- TNFAIP6 (TNF alpha induced protein 6)
- PRKCH (protein kinase C eta)
- LTF (lactotransferrin)
- NLGN4X (neuroligin 4 X-linked)
- CCDC86 (coiled-coil domain containing 86)
- TNS1 (tensin 1)
- PLTP (phospholipid transfer protein)
- EFEMP1 (EGF-like fibulin extracellular matrix protein 1)
- SH3BP4 (SH3 domain binding protein 4)
- APOBEC3B (apolipoprotein B mRNA editing enzyme catalytic subunit 3B)
- ELF5 (E74 like ETS transcription factor 5)
- UCK2 (uridine-cytidine kinase 2)
- EEF1AKMT3 (EEF1A lysine methyltransferase 3)
- IGLV2-23 (immunoglobulin lambda variable 2-23)
- KLF4 (KLF transcription factor 4)
- COMP (cartilage oligomeric matrix protein)
- APOD (apolipoprotein D)
- PKP1 (plakophilin 1)
- EFHD1 (EF-hand domain family member D1)
- CASP7 (caspase 7)
- CILP (cartilage intermediate layer protein)
- CYB5R2 (cytochrome b5 reductase 2)
- KRT17 (keratin 17)
- IGFBP5 (insulin like growth factor binding protein 5)
- CAV1 (caveolin 1)
- STEAP1 (STEAP family member 1)

Gene set: BRD-K13094524_PFI-1_HCC515_24_h_1.11_um
